Gene list: Tadalafil_SNU-1
Species: Homo sapiens
Database: Harmonizome dataset Tahoe Therapeutics Tahoe 100M Perturbation Atlas
Description: Tadalafil perturbation in SNU-1 cell line (Tahoe Therapeutics)
Set type: drug perturbation
Association: gene-drug perturbation associations by differential expression of gene following drug perturbation
Measurement: gene expression by RNA-seq

Increased expression (100):
PDE4B SSBP2 SOX6 ECT2 NFAT5 ZNF292 EML4 NAMPT RBPJ PDGFC RBMS3 DLG1 KMT2E ERO1A ITGB1 KDM3A HSP90AA1 EVI5 XPO1 QKI KDM6A TJP1 CAMTA1 CDC73 HNRNPA2B1
HELZ WAC FNDC3B RBM39 PTMA UBR5 HDAC9 ZEB1 TOP2A TXNIP EEF1A1 TFG CNOT6L MKI67 CCNL1 ASXL1 EPS8 ARID4B INPP4B NUP58 GOLGA4 MATR3 NCKAP1 PUM2 NAP1L1
PHIP DIAPH3 YAP1 SRPK2 MKLN1 CENPF FXR1 PPP2R2A BMP10 ADAM9 PGK1 CALM2 GLS2 TBL1XR1 UBE2D3 PTBP2 PDS5B MED13L MLLT10 BIRC6 PTK2 RYBP VCL GPCPD1 SEMA3A
SEPTIN7 ZMYM2 PICALM DYRK1A FAT1 ANLN PUM1 ADAM17 NUCKS1 TRA2B EWSR1 HSP90B1 CKAP5 ACTR3 ENO1 POU2F1 ZFAND3 NAV2 EIF4A2 LPP KTN1 TPX2 RCOR1 HNRNPU ZNF451

Decreased expression (100):
- GAPDH (glyceraldehyde-3-phosphate dehydrogenase)
- S100A6 (S100 calcium binding protein A6)
- SCD (stearoyl-CoA desaturase)
- LOC112694756 (uncharaterized LOC112694756)
- ACTG1 (actin gamma 1)
- PDE4D (phosphodiesterase 4D)
- EGFR (epidermal growth factor receptor)
- TXNRD1 (thioredoxin reductase 1)
- ZBTB20 (zinc finger and BTB domain containing 20)
- TMSB4X (thymosin beta 4 X-linked)
- ENOX1 (ecto-NOX disulfide-thiol exchanger 1)
- HSPA5 (heat shock protein family A (Hsp70) member 5)
- SLC7A11 (solute carrier family 7 member 11)
- EIF1 (eukaryotic translation initiation factor 1)
- NCEH1 (neutral cholesterol ester hydrolase 1)
- ANK2 (ankyrin 2)
- NFE2L2 (NFE2 like bZIP transcription factor 2)
- OSMR (oncostatin M receptor)
- EEF2 (eukaryotic translation elongation factor 2)
- ASNS (asparagine synthetase (glutamine-hydrolyzing))
- LDHA (lactate dehydrogenase A)
- DOCK3 (dedicator of cytokinesis 3)
- EXT1 (exostosin glycosyltransferase 1)
- GLI2 (GLI family zinc finger 2)
- MINDY2 (MINDY lysine 48 deubiquitinase 2)
- DUSP6 (dual specificity phosphatase 6)
- RPL12 (ribosomal protein L12)
- HDLBP (high density lipoprotein binding protein)
- SQSTM1 (sequestosome 1)
- SERPINB1 (serpin family B member 1)
- BBS9 (Bardet-Biedl syndrome 9)
- TBC1D5 (TBC1 domain family member 5)
- CARS1 (cysteinyl-tRNA synthetase 1)
- FKBP10 (FKBP prolyl isomerase 10)
- PLPP3 (phospholipid phosphatase 3)
- HLA-B (major histocompatibility complex, class I, B)
- PKM (pyruvate kinase M1/2)
- ALDH1A2 (aldehyde dehydrogenase 1 family member A2)
- EIF4G3 (eukaryotic translation initiation factor 4 gamma 3)
- TAS2R14 (taste 2 receptor member 14)
- AHI1 (Abelson helper integration site 1)
- PARP14 (poly(ADP-ribose) polymerase family member 14)
- FLNB (filamin B)
- LARP1 (La ribonucleoprotein 1, translational regulator)
- RPL13A (ribosomal protein L13a)
- SPRY4 (sprouty RTK signaling antagonist 4)
- CCND1 (cyclin D1)
- PABPC1 (poly(A) binding protein cytoplasmic 1)
- SLC9D1 (solute carrier family 9 member D1)
- LARS1 (leucyl-tRNA synthetase 1)
- RIGI (RNA sensor RIG-I)
- ALDH3A2 (aldehyde dehydrogenase 3 family member A2)
- EIF2S2 (eukaryotic translation initiation factor 2 subunit beta)
- PRG2 (proteoglycan 2, pro eosinophil major basic protein)
- TNFRSF11B (TNF receptor superfamily member 11b)
- GCNT1 (glucosaminyl (N-acetyl) transferase 1)
- HM13 (histocompatibility minor 13)
- PDSS2 (decaprenyl diphosphate synthase subunit 2)
- ZMYND8 (zinc finger MYND-type containing 8)
- CDC42BPA (CDC42 binding protein kinase alpha)
- FHAD1 (forkhead associated phosphopeptide binding domain 1)
- ATRN (attractin)
- LRRC7 (leucine rich repeat containing 7)
- TRERF1 (transcriptional regulating factor 1)
- CD55 (CD55 molecule (Cromer blood group))
- DUSP4 (dual specificity phosphatase 4)
- TBL1X (transducin beta like 1 X-linked)
- RACK1 (receptor for activated C kinase 1)
- CMSS1 (cms1 ribosomal small subunit homolog)
- SMARCAD1 (SNF2 related chromatin remodeling ATPase with DExD box 1)
- ZNF248 (zinc finger protein 248)
- IFI16 (interferon gamma inducible protein 16)
- PMM2 (phosphomannomutase 2)
- STAT1 (signal transducer and activator of transcription 1)
- PSAT1 (phosphoserine aminotransferase 1)
- BCAS3 (BCAS3 microtubule associated cell migration factor)
- ITPR2 (inositol 1,4,5-trisphosphate receptor type 2)
- FTL (ferritin light chain)
- KANK1 (KN motif and ankyrin repeat domains 1)
- ACBD6 (acyl-CoA binding domain containing 6)
- ERCC6L2 (ERCC excision repair 6 like 2)
- MTAP (methylthioadenosine phosphorylase)
- GLI3 (GLI family zinc finger 3)
- TTC3 (tetratricopeptide repeat domain 3)
- PTPRG (protein tyrosine phosphatase receptor type G)
- SPIDR (scaffold protein involved in DNA repair)
- PTPRS (protein tyrosine phosphatase receptor type S)
- ATP9B (ATPase phospholipid transporting 9B)
- CANX (calnexin)
- ARF1 (ARF GTPase 1)
- PNRC1 (proline rich nuclear receptor coactivator 1)
- RRBP1 (ribosome binding protein 1)
- FBXL17 (F-box and leucine rich repeat protein 17)
- HDAC8 (histone deacetylase 8)
- PARD3B (par-3 family cell polarity regulator beta)
- AVL9 (AVL9 cell migration associated)
- KLF3 (KLF transcription factor 3)
- MIB1 (MIB E3 ubiquitin protein ligase 1)
- CLIP1 (CAP-Gly domain containing linker protein 1)
- TACC2 (transforming acidic coiled-coil containing protein 2)
